Silenced gene: GOLGA8B
Species: Homo sapiens
Database: CM4AI KOLF21J CRISPRi Gene Perturbation Atlas, Harmonizome

Up-regulated genes (230):
ZMIZ2, PGM2L1, EVPLL, C2orf78, LAMC3, SLC16A11, TENT5C, GEMIN8, PDK4, LDB3, PDE6A, KLK4, CDKN1A, H3-5, PRKD1, GOLGA6C, CDK5R2, SNAI2, AWAT1, RNF113B, FAM229A, STEAP4, TMX4, UPK2, OPRL1,
NPAS3, STYXL2, SCT, EXOC3L1, TXNDC11, NAP1L1, ADI1, OR6F1, ALDH8A1, DDX43, RASGRP2, FMOD, SCUBE3, CPXM1, MAP3K7CL, PDLIM5, CA1, POSTN, CD93, DPY30, OXR1, ELAVL4, FAM9C, SF3B4, SPDYE2B,
FCRL2, SPINK9, KCNE2, FGD2, ACOX2, ZNF436, IL19, DNAI1, MAG, ZNF763, FAM186A, ADAMTS14, ABCA10, SQLE, STS, GIPC3, MYF6, PCARE, CFAP61, LRRIQ4, CIMAP1D, ITGAM, ANKRD2, DIRAS2, FRK,
TBC1D28, AKR7A3, RFX3, PKP4, ICAM5, MEPE, SOX14, TPGS2, TMOD4, SPON2, HCRT, IRX1, HSPA1L, OTOA, GRM6, AIPL1, C1orf105, SERPINC1, SLC6A4, GNAT3, F2R, MISP3, MRPS34, PNLIPRP2, DNAH2,
ZNF417, EDN2, PRELID2, SYNC, GSG1, FBN3, DNER, DRC5, TMEM235, EFCC1, TRIM24, THSD1, EBF2, SPAM1, CALML6, RND2, PTPN22, PDE1B, SRD5A1, KCNH3, RBBP8NL, ATP13A4, DSC1, FOLR1, ZNF581,
L1CAM, PPIP5K2, CCDC27, SERPINB8, RAB30, DDX53, ARHGAP36, CLDN34, SPOCK2, LONP1, PSMA8, GCSAM, HP1BP3, TIPE2, RBP2, BICRA, CFAP97D2, CHRNG, INPP5D, IL15RA, KISS1, PHIP, MAB21L1, KDM6A, REST,
APOBEC3A, ANGPTL8, XCL1, ZPLD1, NUDT17, RPL17, LRRC63, DAND5, AXDND1, PRR23A, SIM2, CAMLG, ADAT3, DZIP1, FLT3LG, FAM240C, TSG101, PAPPA, XKR3, ZKSCAN1, CD34, GNRH2, OPTC, DMRTA1, TMPPE,
C5orf15, DGCR6, CCR6, C1QTNF9, MYO1A, OLIG1, GCH1, NBPF11, DUS2, NGB, KCNA6, YIPF7, DYTN, C6orf118, CWC25, CCN3, TAT, LMNTD1, RPL39, RNF5, ARID3C, MB, LOC122526780, CALHM1, LCN12,
LAMB4, ZC3H13, BAD, CYGB, NR1H3, NUMB, CFI, ZBED6, CFP, PSKH2, PHOSPHO1, CRLF2, CDH8, MYMK, BATF2, DOK7, SERINC3, ADAP2, LY6G5C, FGR, CDCP2, CTXND1, HMGB4, KCNK2, TGM7,
UCP1, PNMA8B, FGF10, GPR33, APOA1
